Organism: Homo sapiens
Source: Enrichr library LINCS L1000 Chem Pert Consensus Sigs
Set type: genes differentially expressed after treatment with a drug or compound
Resource: https://maayanlab.cloud/sigcom-lincs/#/Download

Up-regulated or higher (247):
ADI1, SLC17A3, CITED1, HSPA2, MYB, TUBB6, AKAP12, RHOBTB3, APOC1, GNAS, FBN2, PCGF2, GADD45B, NRCAM, LMNB2, AOX1, AIM2, OSBPL10, TRAF4, KRT13, QSOX1, RAB2A, ANP32B, MLLT3, HOOK2,
MMP12, LAMB1, IL13RA2, CCDC86, ENPP2, ACP2, FLRT3, IKBKE, TASOR, A2M, GRIA2, AKT3, E2F2, NUSAP1, CCNB1, CTPS1, LCN2, MS4A6A, ANP32A, NCAM1, TNS3, C1QB, TARBP1, FJX1, SLC39A6,
TMEM176B, SLC75A1, C7, RAD51, TIAM1, VANGL1, METRN, YME1L1, CEP135, BUB1, ACP5, EXT1, NEK2, RAD21, TADA3, SFTPC, JMJD6, NETO2, CPM, BMP7, MAMLD1, ZDHHC6, ALDH7A1, KLHDC8A, PLP1,
ITFG1, IFNG, TCL1A, POU4F1, CD320, CLPTM1, PCP4, CCN1, MAZ, TMED9, KCNJ16, BASP1, PLCL2, KDM3A, TGFB1I1, LUM, CXCL13, ZNF274, TNFSF4, BAMBI, FBP1, GREB1, VSIG4, CCP110, UBE3B,
GRB14, CDH19, FKBP1A, C1QA, TKT, CDH3, LAPTM5, HOXB7, WNT4, MSRB2, PDE8B, TOP2A, NPR3, KRT7, NR2F2, CEP55, CD163, TLN1, NDNF, CLASRP, SNRPD1, IFI16, CDH2, LGALS3BP, RPRM,
NT5DC2, PCDH9, VCAM1, LSM4, CD38, MAP7, MELK, GBE1, DIO1, TIMM22, HMMR, UBE2S, GPX1, DHFR, HACD1, ALOX5AP, IFRD2, NR2F1, FBXO11, ARHGDIB, FSD1, HHEX, SPP1, IGLL1, PTPA,
GANAB, SLC37A4, PHB2, IGFBP2, PPFIBP1, NME4, SORBS3, TM9SF3, SPDL1, EPHB2, DLST, SERPINB4, HMGB2, ELMO1, CENPE, RRS1, MBOAT2, SSBP2, MAGEA3, ACOX2, TSPAN12, PMP2, COG7, CNR1, TAF15,
HDGFL3, PDIA3, PLEKHJ1, FCN3, SRSF1, RAD23B, ERAP2, VLDLR, PTTG1, MAGEA6, INSM1, JUNB, CTSB, SCD, CENPF, TCF21, AKR1B1, ASPM, GPD1L, HLA-DPA1, NOX4, CCN2, SMAD7, PLA2G2A, HYAL2,
CD177, SERPINE2, CDC20, SLC6A8, ITGAE, TFF1, TGM2, COL11A1, THAP11, FOXE1, PLOD2, P3H2, SMC2, WASHC4, ENG, CXCL9, OLIG2, COPS7A, TENM4, HLA-DPB1, PARM1, MBD2, DNAJC7, TPM4, PDGFRA,
ST3GAL5, SLC25A11, SPCS1, ZNF185, SRRM2, SPEN, TAGLN, DNAJC1, SLC1A1, MAGEA12, SYT17, ST6GALNAC2, UCP2, CCNF, PAK4, ENO2, DLGAP5, CIAO3, BST2, KIF11, DUOX2, ERBB2

Down-regulated or lower (246):
ABCG1, ACSL5, ACTA1, ACTN2, ADD3, ADGRG2, ADO, AHNAK2, AKR1C1, AKR1C2, AKR1C3, ANGPTL2, ANO1, ANO10, ANXA4, APOB, APOD, APOLD1, AQP1, AQP9, AREG, ARHGAP29, ASMTL, ASNS, ASPN,
ASS1, ATF3, AUTS2, BID, C5AR1, CA2, CCNA1, CD36, CD55, CD99, CEACAM1, CEACAM6, CEBPB, CES1, CFD, CHI3L1, CHRDL1, CHST15, CHST2, CLC, CLEC3B, CLU, COL14A1, COL21A1, COL5A2,
COLEC12, COQ8A, COX7A1, CRELD2, CTH, CXCL14, CXCL2, CYP1B1, CYP26B1, CYP2J2, DAAM2, DAXX, DCLK1, DDIT3, DEFB1, DKK1, DKK2, DLK1, DMAC2L, DMBT1, DNAJA3, DPT, DUSP6, DYNLT1, EAPP,
EEF1A2, EGR2, EGR3, ELF5, ELOVL1, ENPP1, ENPP4, ERAP1, EXPH5, F2RL1, FABP4, FBXL12, FGF13, FKBP14, FMO5, FN1, FNBP1, FRZB, FTH1, GABRP, GAL, GAS7, GEM, GNG11, GPC3,
GPRC5B, GPX2, GPX7, GREM1, GSPT2, GSTM3, GUCY1A1, HEPH, HMGN3, HOXC6, HSD17B2, HSPA8, ICAM2, IFI44L, IFI6, IFT25, IL1R1, IL1RN, INHBB, ISG15, ITM2A, ITPR3, JMJD1C, KCNJ2, KDM6A,
KLK5, KRT23, LAMB3, LTF, LY75, LYN, MAB21L2, MAFB, MAN2A1, MANSC1, MB, MDK, MFAP4, MGLL, MICAL2, MN1, MT1M, MX1, MYBPC1, MYL2, MYLK, NAMPT, NCF2, NDUFA6, NEK3,
NFATC3, NPTX2, NR3C1, NRBF2, NRN1, NT5E, NTRK2, OGN, OGT, OLFML3, OMD, OSBPL2, OSBPL3, PADI2, PDE4DIP, PDPK1, PELI1, PENK, PER2, PERP, PHF20, PLAGL1, PLBD1, PLEKHM1, PPL,
PQBP1, PRKCB, PRUNE2, PSAT1, PTGER3, PTK2, PTPRE, PVALB, RAB11FIP1, RAB40B, RAB9A, RAMP1, RAPGEF5, RASSF2, RGCC, RGL1, RGS2, RNASE1, RPS4Y1, RPS6KA5, RREB1, S100A9, SDC2, SELENOP, SERPINA1,
SERPINB5, SERPINB9, SH3YL1, SIRT3, SLC12A2, SLC12A7, SLC25A14, SLC25A6, SLC26A3, SLC35G2, SLC38A1, SLC5A6, SLC6A14, SLC7A11, SLCO3A1, SOX9, SPINK1, STAP2, STC2, STEAP1, SYNM, TAC1, TGFBI, TGFBR3, THBS4,
TLR4, TM4SF1, TMT1A, TNFAIP6, TNFRSF10B, TNNC2, TNNI2, TOB1, TPPP3, TREM1, TRPS1, TSC22D1, TSPAN8, TUBA1A, TUBB2A, VSNL1, ZBTB18, ZFP36L1, ZNF195, ZNF423, ZNF586

Gene list: NVP-DPP728
